Gene set: CPC004 HA1E 6H-gm6001-10.0
Species: Homo sapiens
Database: Enrichr library LINCS L1000 Chem Pert
Set type: genes differentially expressed after treatment with a drug or compound
Resource: https://clue.io/

Up-regulated or higher (39):
XK APOC4 AKAP13 DDX17 NMT1 SPR KBTBD11 ATP2C1 ABCB6 NRIP3 MELK APOOL ANK2 AK2 LAG3 ELK1 DOCK9 ARID3B TLE6 CR2 KLHL27 ASGR2 CENPN CUL9 PSMD9
CDC14B ENPP1 KRT5 CLCA2 GCAT ANGPT2 IL6ST CCKAR NPDC1 MAPRE2 BRWD1 DSN1 KRT31 TCTA

Down-regulated or lower (24):
ADAP2, ANKRA2, ARID1A, ARL4C, BOP1, CCNF, CLDN7, COLGALT2, DDX18, DOCK6, DTNA, EYA2, FZD7, HAVCR1, HCAR3, HLA-DMA, HMOX1, HSP90AB1, INF2, LHX1, LINC01565, NOSIP, NPRL3, RALGDS
